# Dimethyl fumarate_RPMI-7951

Organism: Homo sapiens
Source: Harmonizome dataset Tahoe Therapeutics Tahoe 100M Perturbation Atlas
Set type: drug perturbation
Association: gene-drug perturbation associations by differential expression of gene following drug perturbation
Measurement: gene expression by RNA-seq

Dimethyl fumarate perturbation in RPMI-7951 cell line (Tahoe Therapeutics)

Increased expression (100):
- FN1 (fibronectin 1)
- PSD3 (pleckstrin and Sec7 domain containing 3)
- MYH9 (myosin heavy chain 9)
- CD44 (CD44 molecule (IN blood group))
- MSN (moesin)
- CENPF (centromere protein F)
- NAV2 (neuron navigator 2)
- GBE1 (1,4-alpha-glucan branching enzyme 1)
- FNDC3B (fibronectin type III domain containing 3B)
- SLC6A6 (solute carrier family 6 member 6)
- PTPN14 (protein tyrosine phosphatase non-receptor type 14)
- SMC4 (structural maintenance of chromosomes 4)
- TGM2 (transglutaminase 2)
- NRP1 (neuropilin 1)
- PGK1 (phosphoglycerate kinase 1)
- DCBLD2 (discoidin, CUB and LCCL domain containing 2)
- VIM (vimentin)
- ZNF292 (zinc finger protein 292)
- AFAP1 (actin filament associated protein 1)
- MAP4K4 (mitogen-activated protein kinase kinase kinase kinase 4)
- MKI67 (marker of proliferation Ki-67)
- POTEF (POTE ankyrin domain family member F)
- FRMD4A (FERM domain containing 4A)
- DSCAM (DS cell adhesion molecule)
- WWTR1 (WW domain containing transcription regulator 1)
- FLNB (filamin B)
- MBD5 (methyl-CpG binding domain protein 5)
- TOP2A (DNA topoisomerase II alpha)
- RUNX1 (RUNX family transcription factor 1)
- ANKRD28 (ankyrin repeat domain 28)
- TPX2 (TPX2 microtubule nucleation factor)
- RTN4 (reticulon 4)
- YEATS2 (YEATS domain containing 2)
- PPFIBP1 (PPFIB scaffold protein 1)
- HIVEP3 (HIVEP zinc finger 3)
- ITGA5 (integrin subunit alpha 5)
- KLF7 (KLF transcription factor 7)
- SPTBN1 (spectrin beta, non-erythrocytic 1)
- MAML2 (mastermind like transcriptional coactivator 2)
- SETD5 (SET domain containing 5)
- ASPM (assembly factor for spindle microtubules)
- ANLN (anillin, actin binding protein)
- MEF2A (myocyte enhancer factor 2A)
- RAD51B (RAD51 paralog B)
- ZNF148 (zinc finger protein 148)
- GAPDH (glyceraldehyde-3-phosphate dehydrogenase)
- HSP90AB1 (heat shock protein 90 alpha family class B member 1)
- CDK19 (cyclin dependent kinase 19)
- RBM39 (RNA binding motif protein 39)
- DIAPH3 (diaphanous related formin 3)
- ATXN1 (ataxin 1)
- ZMYND8 (zinc finger MYND-type containing 8)
- PHC2 (polyhomeotic homolog 2)
- ITGB1 (integrin subunit beta 1)
- SBF2 (SET binding factor 2)
- ENO1 (enolase 1)
- EYA1 (EYA transcriptional coactivator and phosphatase 1)
- CENPE (centromere protein E)
- NF1 (neurofibromin 1)
- BRWD3 (bromodomain and WD repeat domain containing 3)
- NRIP1 (nuclear receptor interacting protein 1)
- GOLGA4 (golgin A4)
- AFDN (afadin, adherens junction formation factor)
- ESYT2 (extended synaptotagmin 2)
- JMJD1C (jumonji domain containing 1C)
- ACTN4 (actinin alpha 4)
- ANO6 (anoctamin 6)
- SPRED1 (sprouty related EVH1 domain containing 1)
- BIRC6 (baculoviral IAP repeat containing 6)
- PABPC1 (poly(A) binding protein cytoplasmic 1)
- H1-0 (H1.0 linker histone)
- FKBP1A (FKBP prolyl isomerase 1A)
- SEC31A (SEC31 homolog A, COPII component)
- KMT2E (lysine methyltransferase 2E (inactive))
- UBR5 (ubiquitin protein ligase E3 component n-recognin 5)
- LDHA (lactate dehydrogenase A)
- ANKRD17 (ankyrin repeat domain 17)
- DLG1 (discs large MAGUK scaffold protein 1)
- AKAP13 (A-kinase anchoring protein 13)
- HUWE1 (HECT, UBA and WWE domain containing E3 ubiquitin protein ligase 1)
- CTNNB1 (catenin beta 1)
- KMT2C (lysine methyltransferase 2C)
- BABAM2 (BRISC and BRCA1 A complex member 2)
- TMEM178B (transmembrane protein 178B)
- ANXA2 (annexin A2)
- COL5A1 (collagen type V alpha 1 chain)
- HDLBP (high density lipoprotein binding protein)
- ANKRD12 (ankyrin repeat domain 12)
- UACA (uveal autoantigen with coiled-coil domains and ankyrin repeats)
- DPYSL3 (dihydropyrimidinase like 3)
- NDRG1 (N-myc downstream regulated 1)
- ZEB1 (zinc finger E-box binding homeobox 1)
- APP (amyloid beta precursor protein)
- COL7A1 (collagen type VII alpha 1 chain)
- KIF4A (kinesin family member 4A)
- MYO1B (myosin IB)
- NBAS (NBAS subunit of NRZ tethering complex)
- KCNMA1 (potassium calcium-activated channel subfamily M alpha 1)
- DNAAF9 (dynein axonemal assembly factor 9)
- ACTN1 (actinin alpha 1)

Decreased expression (100):
- HLA-B (major histocompatibility complex, class I, B)
- B2M (beta-2-microglobulin)
- HSPA5 (heat shock protein family A (Hsp70) member 5)
- CXCL8 (C-X-C motif chemokine ligand 8)
- FTL (ferritin light chain)
- CDH13 (cadherin 13)
- TMSB10 (thymosin beta 10)
- IFI6 (interferon alpha inducible protein 6)
- TFPI2 (tissue factor pathway inhibitor 2)
- HSP90B1 (heat shock protein 90 beta family member 1)
- MT2A (metallothionein 2A)
- TPT1 (tumor protein, translationally-controlled 1)
- IER3 (immediate early response 3)
- HLA-A (major histocompatibility complex, class I, A)
- PTMA (prothymosin alpha)
- ERO1A (endoplasmic reticulum oxidoreductase 1 alpha)
- IGFBP3 (insulin like growth factor binding protein 3)
- STC1 (stanniocalcin 1)
- INHBA (inhibin subunit beta A)
- HLA-C (major histocompatibility complex, class I, C)
- RPL35A (ribosomal protein L35a)
- IL1B (interleukin 1 beta)
- RPLP1 (ribosomal protein lateral stalk subunit P1)
- SP100 (SP100 nuclear body protein)
- HLA-E (major histocompatibility complex, class I, E)
- COL1A1 (collagen type I alpha 1 chain)
- ARL4C (ARF like GTPase 4C)
- CADM1 (cell adhesion molecule 1)
- RPL34 (ribosomal protein L34)
- CALR (calreticulin)
- ITPR1 (inositol 1,4,5-trisphosphate receptor type 1)
- IFITM3 (interferon induced transmembrane protein 3)
- RAB7A (RAB7A, member RAS oncogene family)
- TMEM158 (transmembrane protein 158)
- EIF1 (eukaryotic translation initiation factor 1)
- HERC4 (HECT and RLD domain containing E3 ubiquitin protein ligase 4)
- PPIB (peptidylprolyl isomerase B)
- RSAD2 (radical S-adenosyl methionine domain containing 2)
- AKAP12 (A-kinase anchoring protein 12)
- RPL31 (ribosomal protein L31)
- ABL2 (ABL proto-oncogene 2, non-receptor tyrosine kinase)
- PARP14 (poly(ADP-ribose) polymerase family member 14)
- RPS19 (ribosomal protein S19)
- S100A9 (S100 calcium binding protein A9)
- RPS27A (ribosomal protein S27a)
- CEMIP (cell migration inducing hyaluronidase 1)
- RPS24 (ribosomal protein S24)
- RIGI (RNA sensor RIG-I)
- IFIH1 (interferon induced with helicase C domain 1)
- RND3 (Rho family GTPase 3)
- RPL12 (ribosomal protein L12)
- HDAC9 (histone deacetylase 9)
- TIMP1 (TIMP metallopeptidase inhibitor 1)
- ITGA1 (integrin subunit alpha 1)
- GNAS (GNAS complex locus)
- ZFP36L1 (ZFP36 like 1 zinc finger CCCH-type)
- P4HA2 (prolyl 4-hydroxylase subunit alpha 2)
- CD63 (CD63 molecule)
- AGBL1 (AGBL carboxypeptidase 1)
- RYBP (RING1 and YY1 binding protein)
- KYNU (kynureninase)
- ADM (adrenomedullin)
- CCDC138 (coiled-coil domain containing 138)
- OXR1 (oxidation resistance 1)
- PDIA3 (protein disulfide isomerase family A member 3)
- XAF1 (XIAP associated factor 1)
- MAGI2 (membrane associated guanylate kinase, WW and PDZ domain containing 2)
- RPS25 (ribosomal protein S25)
- EIF4G3 (eukaryotic translation initiation factor 4 gamma 3)
- RPS17 (ribosomal protein S17)
- SYNDIG1 (synapse differentiation inducing 1)
- NAMPT (nicotinamide phosphoribosyltransferase)
- EXT1 (exostosin glycosyltransferase 1)
- RPS21 (ribosomal protein S21)
- COL5A3 (collagen type V alpha 3 chain)
- RPS6 (ribosomal protein S6)
- SEC61G (SEC61 translocon subunit gamma)
- RPL36 (ribosomal protein L36)
- PNRC1 (proline rich nuclear receptor coactivator 1)
- CST3 (cystatin C)
- S100A11 (S100 calcium binding protein A11)
- SLC2A3 (solute carrier family 2 member 3)
- GREM1 (gremlin 1, DAN family BMP antagonist)
- RPS8 (ribosomal protein S8)
- RPL23 (ribosomal protein L23)
- RPL30 (ribosomal protein L30)
- RPLP2 (ribosomal protein lateral stalk subunit P2)
- RPL37A (ribosomal protein L37a)
- RPL32 (ribosomal protein L32)
- FAM162A (family with sequence similarity 162 member A)
- F3 (coagulation factor III, tissue factor)
- S100A10 (S100 calcium binding protein A10)
- SLC4A7 (solute carrier family 4 member 7)
- IFIT3 (interferon induced protein with tetratricopeptide repeats 3)
- HERPUD1 (homocysteine inducible ER protein with ubiquitin like domain 1)
- PTP4A2 (protein tyrosine phosphatase 4A2)
- RAI14 (retinoic acid induced 14)
- SERPINE2 (serpin family E member 2)
- IFITM1 (interferon induced transmembrane protein 1)
- CCND1 (cyclin D1)
